# Prdm16 Age-Dependent Hypertrophy Adverse GSE153988 1

Organism: Mus musculus
Source: Enrichr library RNAseq Automatic GEO Signatures Mouse
Set type: genes differentially expressed between conditions of a GEO RNA-seq study

Up-regulated or higher (250):
Slc1a1, Them6, Cgref1, Plxnb3, 7530428D23Rik, Prkag2, Nfkbia, Tg, Il7, Svip, Gpihbp1, Ctsh, Bco2, Lypd2, Clu, Cacna2d3, Gnao1, Banp, Washc3, Psd3, Cdh22, Lyz1, Dpep1, RP24-274F20.4, Syndig1,
Hectd2, Ush1c, D7Ertd443e, Plscr1, Edar, Agt, Slc22a1, 1700025G04Rik, Rgs12, Ccsap, 4930486L24Rik, Ano4, Cyb5a, Ifit1bl2, Gdf6, Aktip, Cebpd, Rab9b, Ube2ql1, Rab4a, Evc2, Ang, Stk32a, Tubg2, Rab33a,
Armh4, Cpxm2, Kiss1r, Mstn, Tafa5, Crlf1, Acsm5, Ndrg1, Alox5, Mgat5b, Ociad2, Casp12, Jam3, Gm14267, Ankrd1, Hsp90aa1, Nmb, Fetub, St8sia5, Hsd11b1, Cobl, Sult1a1, Pcolce2, Tmem158, Adam11,
Fgf12, Ift38, Anapc15, Pgm5, Dnai1, Serpina3n, Gstt1, Syk, Trnp1, Gabrg3, Gm11249, Haus1, Slco3a1, Penk, Prkg2, Sh3rf3, Ephx4, Tbx15, Il15, Nova1, Abat, Rprm, Cntfr, Pigp, Inmt,
Alox8, Ptgfr, Pgf, Epha4, Smim8, Socs2, Eef1a1, Plekhf1, Hcn1, Mapk12, Snrpa1, Ggct, Fbxo44, Arpp21, Klhl40, Ca11, Ryr3, Panx1, Fam124a, Mlph, Pomgnt2, Dcaf12l1, Syt12, Prl8a1, Sfxn4, Ctla2a,
Atp6ap1l, Tmem252, Stard10, Jchain, Zmat1, Zkscan2, Tmem37, Ormdl1, Ms4a4a, Pcbd1, Lrp8, Cep112, Myh7, Prune2, Gm8797, Myl1, Mxd3, RP24-560O24.2, Opn4, Hspa1l, Shisa4, Pdzrn3, Depp1, Lad1, Fstl3,
Pcp4l1, Sergef, Ptk2b, Rbp7, Sema4f, Pbxip1, Syn2, Xrcc5, Rpa2, Ttc13, Gucy2e, Adgrg2, Fgf7, Atp6v0e2, Synm, Psat1, 2310002L09Rik, Igha, Ccl11, Hint3, Bcat2, Ube2e2, Pde3b, Kif5c, F3,
Gadd45g, Acsl6, Tsc22d1, Mark1, Rfxank, Myom3, Lcn2, Ccser1, Nrg2, Thbs4, Slc17a7, Nap1l5, Grm1, Scn10a, RP23-179K7.3, Rpl29, C7, Gstt2, Nppb, Arhgef19, Cntn2, B3galt2, Zfp968-ps, Cdcp1, Cacna2d2,
Gprasp2, Zfp536, Ggnbp2, Bend5, Gm17040, Cyp1b1, Scd4, Csrnp1, Gcgr, Atf3, Masp1, Iigp1, Ptpro, Timp4, Ica1, Gstm6, Fras1, Asnsd1, Dynll1, Acy3, Polr3h, P4ha1, Pdgfc, Ache, Ighg2c,
Uty, Tshz1, Nppa, Gpx3, Ccdc184, Stk32b, Cbln3, 1500009L16Rik, Podn, Bcat1, Cyp2d22, Kcnj14, Adh1, Tfpi, AI607873, Ifit1bl1, Ccl19, 3830403N18Rik, Gm7334, Cda, Atp1b4, Hsd17b7, Ctla2b, Lman1l

Down-regulated or lower (250):
Fndc1, Kcne1, Bmf, Mrgprh, Prnd, Fam163b, Kcnj11, Mamstr, Zfp143, Rsad1, Hpdl, Sybu, Frmd4a, Wdr1, Pkn1, Dysf, Asxl1, Abhd2, Kif6, Lrrc32, Phgdh, Hus1, Irx4, Prkca, Klhl30,
Col6a2, Hs6st2, Lratd2, Rcor2, Akap5, Ret, Ubtd2, Gpld1, Gprc5a, Nrk, Agtr1a, Zfp46, Tenm4, Hspa12a, Clip2, Sidt1, Cd33, Zfta, Slc25a31, Pacsin2, Adcyap1r1, Ern1, Lrtm1, Pcsk6, Elovl6,
Pfkp, Traf3, Eln, Cd248, Plxnd1, Dennd2b, Aldh1l2, Ddah1, Dcun1d2, Prdm16, Dchs1, Cecr2, Xpnpep1, Parp16, Khsrp, Lclat1, Cables2, Adamts6, Kcng4, Lgi1, Mthfd1, Enpep, Hddc3, Lbh, Trim16,
Rgs7bp, Mex3d, Izumo1, Def8, Fblim1, Nxpe4, Ezr, Top3a, Col6a3, Ttn, Ift122, Slc67a2, Myo1e, Pcp4, Rfwd3, Kctd3, Cluh, Tnfaip2, Rtl6, Kbtbd13, Mcm9, Col5a3, Osbpl3, Fut2, Tkt,
Pan2, Sec14l5, Arid3a, Serpinh1, Nr5a2, Heatr5b, Oprd1, Tmem267, Cyp26b1, Ptger1, Lmnb1, Grhl2, Klhdc7a, Gm7889, Zfp516, Ptch2, Aldh18a1, Ppp2r5a, Pdp2, Fzd6, Igsf10, Col6a1, Hk1, Lysmd4, Aplnr,
Lrrc56, Epn3, Sh2d4a, Rap1gap2, Cyfip2, Cx3cr1, Itgb6, Insig1, Sertm1, Arhgef2, Mex3a, Akap1, Wnt5b, Fer1l6, Apln, Lsm11, Pitpnm3, Col4a2, Wif1, Ccnj, Mboat2, Taf4b, Camk2g, Wdr5b, Xxylt1,
Ldlr, Zfp696, Trmt9b, Disc1, Wdr59, Tbc1d24, Lrrc1, Casp7, Lrrc15, Utp20, Impa2, Syne1, Plekha5, Gm12671, Slc46a2, Col26a1, Armh3, Ntn4, Adig, Apba2, Spta1, Rexo1, Sh3pxd2a, Piezo1, Arsi,
Fads2, Klhdc4, Auts2, Ttyh3, Vcp-rs, Lama5, Dapk1, Clmn, Mrgprf, Zfp39, Gm31663, Lss, Bcl6b, Hif1a, Slc35e4, Asap3, Fzd5, Dhcr7, Pygl, Eepd1, Tesk2, Mycn, Zfp395, Lzic, Stx1b,
Col15a1, Slc37a2, Ankrd55, Scube1, Whrn, Zfp512b, Cpn2, Fbn1, Hspg2, Efnb3, Fsd1l, 2310022B05Rik, Gm10359, Cacng7, Efr3b, Atp1b2, Kcnd2, Phf24, Dusp5, Emilin1, Afap1l2, Dph2, Chd3, Tmem63b, Slc35c1,
Ror1, Col4a1, Tbc1d30, Lypd8l, Stard4, Rasgrp3, Fam53b, Scube2, Nes, Gm18190, Htr7, Skida1, Clasp1, Ints7, Tdg, Miip, Kdr, Qrsl1, Trim63, Sema4c, Zfp319, Prdm1, Epb41l4a, Bend3, Smad3

Study: GSE153988
